Gene set: G6PC3
Species: Homo sapiens
Database: Harmonizome dataset CM4AI KOLF21J CRISPRi Gene Perturbation Atlas
Set type: gene perturbation
Association: gene-gene perturbation associations by differential expression of gene A following perturbation of gene B
Measurement: gene expression by RNA-seq

Increased expression (171):
KCNJ10, CRYGB, MEIKIN, CRH, CD69, KCNE4, RGPD1, TDRD6, ZNF556, TRPV6, SP7, LYZL6, CA6, SIGLEC7, CCL5, JCHAIN, AIRE, LAMP3, TMPRSS13, SLCO1C1, ISLR2, PRG2, CD34, SOST, METTL21C,
PRSS22, CLCF1, PMCH, C19orf67, FAM9C, RTP3, ZNF467, RAX, FABP1, GJD2, CDKN2C, NR0B1, WNT9B, SRGN, SIM1, KY, DERPC, CABCOCO1, CATSPERZ, CFAP299, RHEX, H4C14, H3C13, APOBEC1, SCRT2,
KLRK1, PI16, SLC26A1, SLC26A4, ZNF492, CFHR3, PIGZ, HBA2, FPR1, ERAS, ATP13A5, ATP13A4, NXPE1, THPO, SPMIP7, FGF16, EGR2, ZC3H12D, ITGAL, CLEC4D, AGAP2, CA5A, SPINK9, PKDREJ, NOBOX,
IL21R, SVOP, CLRN1, HHATL, TRIM50, TRIM55, CATIP, C20orf144, FSHR, KLK13, P2RX6, TEX19, TEKT2, CCDC179, C8G, WNT7B, C2CD4D, OCM, SYNE3, NPAS4, IL12B, PPP1R27, FZD1, ACKR2, C5AR2,
NPY2R, C22orf31, CROCC2, GH2, SEZ6L, CHRM4, CFI, CNR2, EBF2, LRRC43, BRDT, RSAD2, FAM151A, MRLN, TREH, CERKL, MEIS1, HBE1, KLK1, RPA2, FMN1, A2M, KCMF1, ANXA6, PLAT,
PES1, POMZP3, AMOTL1, TMEM140, UQCRHL, DRAM1, PRORP, ABCB1, SNAI2, ADAM12, POLD3, NMBR, OSBPL7, SNCA, NHLH1, PSMD3, PRDM6, HAPLN3, ZNF560, LAMP5, PSME3IP1, DPY19L2, COG5, PCDHB2, BRCC3,
TNFRSF6B, SLC6A12, MRPL45, DNAAF3, ELF2, SPTLC1, APOLTP, ARL10, SIMC1, GABBR2, ICE1, E2F8, MIMS1, WDR25, DCLRE1B, MITF, TBC1D7-LOC100130357, NPIPB5, NFYA, GIGYF1, ADCY1

Decreased expression (85):
FBXL22, SCN3B, C2orf92, KIAA0319, TIE1, UGT1A8, SCGB1A1, TNFSF4, YY2, CMPK2, PON1, PKD1L1, CLEC19A, FAM86B2, ZNF324B, TRPV3, OR6B1, RPL3L, G6PC3, ASGR2, BMX, ADRB2, RIBC1, OSTN, VMO1,
MLIP, PRDM7, MTMR11, CCR9, GABRR2, LHCGR, ABCG8, SLC1A2, RAD21, TRAPPC3, ERG28, CA12, CCDC150, SCN4B, RBM28, EPB41L2, PKDCC, PTPRD, APOBEC3B, MYCBPAP, SMPD4, MYCBP, ABCA2, BRINP2, UBR2,
WNK3, CCDC170, LSM3, MTMR1, TLCD3A, PHF6, HPSE, HSPA1L, ZNF804A, ATP5MGL, PABPC4L, GRIP1, TCF3, SNX17, FMO1, GLB1L, CDKN3, OR52A1, EID1, ADH4, CPM, YLPM1, GLIS1, LEAP2, SLC13A5,
PELI3, HCLS1, GPD1L, CNOT3, PHACTR4, KAT6B, EFS, MAP2K6, KCTD6, COPS3
